GOT2
Homo sapiens, CM4AI KOLF21J CRISPRi Gene Perturbation Atlas, Harmonizome

Up-regulated genes (237):
C22orf31, AP1B1, CCDC87, MGP, PCYT1B, PLA1A, NRROS, SMIM31, SPMAP1, TSLP, APOBEC3G, GDF7, H3C14, TMEM176A, C8orf89, SNX14, LTBP2, CSNK1D, GPR78, UBXN10, LPIN1, CTXN3, ATRNL1, RASD2, MEIS2,
GPS2, CFI, SMIM10L2A, THOC5, ABCG8, AJM1, RSPO3, MDFIC2, C2CD4D, FOXN4, GCGR, NEURL3, SLC26A9, EVPL, RNF112, PDE6C, CD22, TTR, LYSMD2, OR2F1, ST18, PDZD9, IGFL3, SLC46A2, OR52N1,
MYF6, LSMEM1, GRIN2A, RGPD3, WNT3A, ERVV-2, H2AC1, SACK1H, SMPDL3A, AREG, GCOM1, C7orf57, SBSN, HMGB3, SLC17A3, HSPBAP1, PGA3, CHRNA1, PFKP, PLCG2, SMCP, NOX1, MAS1, CCDC17, CCDC194,
PRKACA, ACTL10, CBLIF, MC1R, MYL10, ALAS2, OXT, DCT, DNAI7, UROC1, ZFYVE28, ANAPC7, MYL4, CASQ2, ZNF701, TNFRSF9, FGF9, MAP7, KCNN4, MYO18B, ST8SIA6, POTEF, TNFSF15, C6orf62, ULBP3,
MTMR11, NEURL4, SPMIP10, DPP4, P2RY6, HACD1, KLK7, GLUD2, ZNF552, SLC25A30, ERICH6B, PUF60, SPMAP2L, NFIB, RAD9B, OPRK1, CRYGC, FER1L6, DCDC2, TBX20, ERAS, CYSTM1, OR8D4, MYOCD, TRPM8,
SMAD3, CRHR2, ARHGAP15, EMILIN1, HCRTR1, GLT1D1, NEUROG2, CTNNA2, DES, CACNA2D4, PRB2, PHACTR3, C5orf46, PPP1R3D, SERPINB2, DNAJC15, AIPL1, MCM8, PCDHAC2, C2CD4A, CREB3L3, PCIF1, PPP1R3A, MAPK11, OR10AG1,
GYPB, ADRB1, UBQLNL, CA3, CFAP119, SLC25A31, SST, TBC1D26, GNAT2, LCN10, IL31RA, RBBP8NL, OR52P1, DHRS7C, CIDEA, OCM, LRRC3, PCDHGA2, HBG1, LRRC56, TSPEAR, POTEE, ARL5C, DIO1, PCDHB10,
CD5, FMO2, BTNL8, CA11, MNX1, CD99L2, AKR1D1, ABCC11, ARID5B, CYP2D6, DRD5, PCDHGA12, COG5, GOLGA8T, LCN1, CCDC148, TMEM236, PTK6, AQP6, ATP8B2, MISP3, EIF4EBP1, UNC93A, UTP11, MARCHF10,
LOC114841035, CLDN15, DYNLT4, CNTN2, POLR1B, PPME1, ZNF17, FIMP1, APOBEC4, PLK3, CLUL1, CLN3, LITAFD, ZNF76, PLET1, PLN, CLEC19A, TNIP3, PRH2, AQP7, PCDHB9, IGSF10, WFDC13, FKBP1C, SLC44A3,
TMPRSS6, MCHR1, SLC5A1, CRB1, POTEJ, SLC25A45, DIRAS1, AMIGO3, ANAPC2, RBMXL2, ASCL1, PKP1
